Organism: Homo sapiens
Source: Harmonizome dataset Carcinogenome Chemical Perturbation Carcinogenicity Signatures
Set type: small molecule perturbation
Association: gene-small molecule perturbation associations by differential expression of gene following small molecule perturbation
Measurement: gene expression by L1000 assay

Increased expression (15):
- INPP4B (inositol polyphosphate-4-phosphatase type II B)
- RRS1 (regulator of ribosome synthesis 1)
- SSBP2 (single stranded DNA binding protein 2)
- UBQLN2 (ubiquilin 2)
- GPATCH8 (G-patch domain containing 8)
- LCN2 (lipocalin 2)
- PLSCR1 (phospholipid scramblase 1)
- PAF1 (PAF1 component of Paf1/RNA polymerase II complex)
- LPAR2 (lysophosphatidic acid receptor 2)
- KLHL21 (kelch like family member 21)
- CCNF (cyclin F)
- FPGS (folylpolyglutamate synthase)
- CTTN (cortactin)
- SNX7 (sorting nexin 7)
- EI24 (EI24 autophagy associated transmembrane protein)

Decreased expression (23):
LDHD, SLC7A5, MAP7, FAIM, ST6GALNAC2, NRIP1, COG7, HERPUD1, DNAJB6, PKIG, MAPK13, PRPF4, FASTKD5, DHRS7, CNDP2, ZNF586, FIS1, UPK1A, FBXL12, TMEM268, ZNF136, PCK2, TRAPPC6A

Gene set: CRCGN013_HEPG2_24H:C12
paracetamol 1.29 um perturbation at 24 h in HEPG2 (Carcinogenome)
